# pyrantel-1413

Organism: Homo sapiens
Source: Harmonizome dataset CMAP Signatures of Differentially Expressed Genes for Small Molecules
Set type: small molecule perturbation
Association: gene-small molecule associations by differential expression of gene following small molecule perturbation
Measurement: gene expression by microarray

Increased expression (96):
- ACOT11 (acyl-CoA thioesterase 11)
- ACTC1 (actin alpha cardiac muscle 1)
- AIMP2 (aminoacyl tRNA synthetase complex interacting multifunctional protein 2)
- ALDOB (aldolase, fructose-bisphosphate B)
- ANKRA2 (ankyrin repeat family A member 2)
- ANKRD12 (ankyrin repeat domain 12)
- ASF1A (anti-silencing function 1A histone chaperone)
- ATP6V0E1 (ATPase H+ transporting V0 subunit e1)
- AURKA (aurora kinase A)
- AVL9 (AVL9 cell migration associated)
- BBIP1 (BBSome interacting protein 1)
- BRIP1 (BRCA1 interacting DNA helicase 1)
- CCNE2 (cyclin E2)
- CCR2 (C-C motif chemokine receptor 2)
- CCSER2 (coiled-coil serine rich protein 2)
- CD22 (CD22 molecule)
- CD46 (CD46 molecule)
- CD86 (CD86 molecule)
- CDC5L (cell division cycle 5 like)
- CENPI (centromere protein I)
- CHERP (calcium homeostasis endoplasmic reticulum protein)
- COX5B (cytochrome c oxidase subunit 5B)
- CTNNB1 (catenin beta 1)
- CXCL8 (C-X-C motif chemokine ligand 8)
- CYTH1 (cytohesin 1)
- DDX3X (DEAD-box helicase 3 X-linked)
- DHX29 (DExH-box helicase 29)
- DNAJC24 (DnaJ heat shock protein family (Hsp40) member C24)
- DND1 (DND microRNA-mediated repression inhibitor 1)
- EEF1D (eukaryotic translation elongation factor 1 delta)
- EEF1E1 (eukaryotic translation elongation factor 1 epsilon 1)
- EIF5B (eukaryotic translation initiation factor 5B)
- EML2 (EMAP like 2)
- ESR2 (estrogen receptor 2)
- FBXO11 (F-box protein 11)
- FCGR2C (Fc gamma receptor IIc (gene/pseudogene))
- FGFR2 (fibroblast growth factor receptor 2)
- FN1 (fibronectin 1)
- GFOD2 (Gfo/Idh/MocA-like oxidoreductase domain containing 2)
- GLI3 (GLI family zinc finger 3)
- GPR18 (G protein-coupled receptor 18)
- GPRIN2 (G protein regulated inducer of neurite outgrowth 2)
- GRSF1 (G-rich RNA sequence binding factor 1)
- H4C11 (H4 clustered histone 11)
- HOOK2 (hook microtubule tethering protein 2)
- HRH3 (histamine receptor H3)
- HSP90B1 (heat shock protein 90 beta family member 1)
- HSPA13 (heat shock protein family A (Hsp70) member 13)
- IDI2-AS1 (IDI2 antisense RNA 1)
- IER3IP1 (immediate early response 3 interacting protein 1)
- KLF6 (KLF transcription factor 6)
- MIR9-1HG (MIR9-1 host gene)
- MRPS12 (mitochondrial ribosomal protein S12)
- NAA80 (N-alpha-acetyltransferase 80, NatH catalytic subunit)
- NEAT1 (nuclear paraspeckle assembly transcript 1)
- NIPBL (NIPBL cohesin loading factor)
- NUCKS1 (nuclear casein kinase and cyclin dependent kinase substrate 1)
- OPHN1 (oligophrenin 1)
- PDCD2 (programmed cell death 2)
- PGK1 (phosphoglycerate kinase 1)
- PIDD1 (p53-induced death domain protein 1)
- PMCH (pro-melanin concentrating hormone)
- PNOC (prepronociceptin)
- PPP4R3A (protein phosphatase 4 regulatory subunit 3A)
- PRRC2C (proline rich coiled-coil 2C)
- PSG11 (pregnancy specific beta-1-glycoprotein 11)
- PTPN12 (protein tyrosine phosphatase non-receptor type 12)
- RAB2A (RAB2A, member RAS oncogene family)
- RANBP1 (RAN binding protein 1)
- RGS1 (regulator of G protein signaling 1)
- RHEB (Ras homolog, mTORC1 binding)
- RHOH (ras homolog family member H)
- RPAIN (RPA interacting protein)
- RPL14 (ribosomal protein L14)
- RPL27A (ribosomal protein L27a)
- RPL37A (ribosomal protein L37a)
- RPL38 (ribosomal protein L38)
- RPLP2 (ribosomal protein lateral stalk subunit P2)
- RPS11 (ribosomal protein S11)
- SAT1 (spermidine/spermine N1-acetyltransferase 1)
- SLC15A2 (solute carrier family 15 member 2)
- SRR (serine racemase)
- SRRT (serrate, RNA effector molecule)
- TFG (trafficking from ER to golgi regulator)
- TMED7 (transmembrane p24 trafficking protein 7)
- TMEM45A (transmembrane protein 45A)
- TRAM1 (translocation associated membrane protein 1)
- TXN (thioredoxin)
- TYR (tyrosinase)
- UTP18 (UTP18 small subunit processome component)
- VDAC3 (voltage dependent anion channel 3)
- WAPL (WAPL cohesin release factor)
- WSB1 (WD repeat and SOCS box containing 1)
- ZC2HC1A (zinc finger C2HC-type containing 1A)
- ZNF224 (zinc finger protein 224)
- ZNF770 (zinc finger protein 770)

Decreased expression (100):
- RNH1 (ribonuclease/angiogenin inhibitor 1)
- NAA10 (N-alpha-acetyltransferase 10, NatA catalytic subunit)
- AZU1 (azurocidin 1)
- ATP6V0D1 (ATPase H+ transporting V0 subunit d1)
- NT5DC2 (5'-nucleotidase domain containing 2)
- RALY (RALY heterogeneous nuclear ribonucleoprotein)
- CARD9 (caspase recruitment domain family member 9)
- TTC31 (tetratricopeptide repeat domain 31)
- STXBP2 (syntaxin binding protein 2)
- FXYD5 (FXYD domain containing ion transport regulator 5)
- VPS52 (VPS52 subunit of GARP complex)
- BCORL1 (BCL6 corepressor like 1)
- ARHGAP4 (Rho GTPase activating protein 4)
- PSTPIP1 (proline-serine-threonine phosphatase interacting protein 1)
- PLEKHM2 (pleckstrin homology and RUN domain containing M2)
- SLC25A1 (solute carrier family 25 member 1)
- SLC75A1 (solute carrier family 75 member 1)
- PRTN3 (proteinase 3)
- REPIN1 (replication initiator 1)
- POLD1 (DNA polymerase delta 1, catalytic subunit)
- PPAN (peter pan homolog)
- YIPF3 (Yip1 domain family member 3)
- INTS11 (integrator complex subunit 11)
- RPS6KB2 (ribosomal protein S6 kinase B2)
- KCNN4 (potassium calcium-activated channel subfamily N member 4)
- DOLK (dolichol kinase)
- TECR (trans-2,3-enoyl-CoA reductase)
- LYL1 (LYL1 basic helix-loop-helix family member)
- CST3 (cystatin C)
- GFUS (GDP-L-fucose synthase)
- SF3B2 (splicing factor 3b subunit 2)
- TRAPPC12 (trafficking protein particle complex subunit 12)
- PIN1 (peptidylprolyl cis/trans isomerase, NIMA-interacting 1)
- ERCC2 (ERCC excision repair 2, TFIIH core complex helicase subunit)
- UBE2M (ubiquitin conjugating enzyme E2 M)
- PPP6R1 (protein phosphatase 6 regulatory subunit 1)
- CD151 (CD151 molecule (Raph blood group))
- SH2B2 (SH2B adaptor protein 2)
- CSK (C-terminal Src kinase)
- COTL1 (coactosin like F-actin binding protein 1)
- PAFAH1B3 (platelet activating factor acetylhydrolase 1b catalytic subunit 3)
- NELFE (negative elongation factor complex member E)
- PIP5K1C (phosphatidylinositol-4-phosphate 5-kinase type 1 gamma)
- MAD1L1 (mitotic arrest deficient 1 like 1)
- RAB4B (RAB4B, member RAS oncogene family)
- ELANE (elastase, neutrophil expressed)
- SF3A2 (splicing factor 3a subunit 2)
- ATP5F1D (ATP synthase F1 subunit delta)
- AKT1 (AKT serine/threonine kinase 1)
- PTPRCAP (protein tyrosine phosphatase receptor type C associated protein)
- ARHGEF1 (Rho guanine nucleotide exchange factor 1)
- DGKZ (diacylglycerol kinase zeta)
- SH3GL1 (SH3 domain containing GRB2 like 1, endophilin A2)
- IFITM3 (interferon induced transmembrane protein 3)
- CDK2AP2 (cyclin dependent kinase 2 associated protein 2)
- PFN1 (profilin 1)
- EFHD2 (EF-hand domain family member D2)
- ANKRD40 (ankyrin repeat domain 40)
- MACROD1 (mono-ADP ribosylhydrolase 1)
- CAMK1 (calcium/calmodulin dependent protein kinase I)
- TRIM28 (tripartite motif containing 28)
- ADGRE5 (adhesion G protein-coupled receptor E5)
- TCIRG1 (T cell immune regulator 1, ATPase H+ transporting V0 subunit a3)
- ERF (ETS2 repressor factor)
- PPP1R14B (protein phosphatase 1 regulatory inhibitor subunit 14B)
- PTOV1 (PTOV1 extended AT-hook containing adaptor protein)
- IP6K1 (inositol hexakisphosphate kinase 1)
- ANAPC2 (anaphase promoting complex subunit 2)
- MAP7D1 (MAP7 domain containing 1)
- FES (FES proto-oncogene, tyrosine kinase)
- SAC3D1 (SAC3 domain containing 1)
- MLST8 (MTOR associated protein MLST8)
- ACY1 (aminoacylase 1)
- CFL1 (cofilin 1)
- PEF1 (penta-EF-hand domain containing 1)
- TBL3 (transducin beta like 3)
- TRMT2A (tRNA methyltransferase 2A)
- DDX54 (DEAD-box helicase 54)
- GPS1 (G protein pathway suppressor 1)
- PHGDH (phosphoglycerate dehydrogenase)
- RABGGTA (Rab geranylgeranyltransferase subunit alpha)
- GATAD2A (GATA zinc finger domain containing 2A)
- SLC39A4 (solute carrier family 39 member 4)
- BCL7C (BAF chromatin remodeling complex subunit BCL7C)
- CIC (capicua transcriptional repressor)
- CYC1 (cytochrome c1)
- ATP1B3 (ATPase Na+/K+ transporting subunit beta 3)
- DYRK4 (dual specificity tyrosine phosphorylation regulated kinase 4)
- METTL25B (methyltransferase like 25B)
- DPM3 (dolichyl-phosphate mannosyltransferase subunit 3, regulatory)
- MYG1 (MYG1 exonuclease)
- DVL1 (dishevelled segment polarity protein 1)
- SF3B4 (splicing factor 3b subunit 4)
- CLPB (ClpB family mitochondrial disaggregase)
- WDR18 (WD repeat domain 18)
- MRPL4 (mitochondrial ribosomal protein L4)
- USP20 (ubiquitin specific peptidase 20)
- ANTKMT (adenine nucleotide translocase lysine methyltransferase)
- MPDU1 (mannose-P-dolichol utilization defect 1)
- UQCRC1 (ubiquinol-cytochrome c reductase core protein 1)
